Screen: Cell-essential genes in TUHR4TKB
Species: Homo sapiens
Database: BioGRID ORCS
Description: To identify gene hits at an FDR < 0.05, ORCS estimated FDRs for the CERES Avana dataset using customized gold-standard positive and negative sets of genes. The custom positive set included genes essential in at least 90% of cell lines in both the CERES Avana dataset (PMID:29083409) and the 10 lines included in Bertomeu et al. (PMID:29038160). The custom negative set included genes essential in zero cell lines from one of the two datasets and in <=10% of the other dataset.
Cells: TUHR4TKB (Renal Cell Carcinoma Cell Line)
Setup: Timecourse, 21 Days
Phenotype: cell proliferation
Library: Avana (CRISPRn, knockout, Cas9)
Format: Pool, negative selection
Genes scored: 17670
Analysis: CERES
Hit criterion: Score.2 (FDR) < 0.05
Study: Meyers RM (2017), PMID 29083409

Hits (1659):
RRM2, SNRNP200, PSMD7, RAN, VCP, WEE1, PSMA3, DBR1, SF3A1, PUF60, KIF11, POLR2L, DONSON, SS18L2, GINS2, KPNB1, SARS1, CDC123, TBC1D3C, CDK1, PSMA6, EEF2, WDR82, CCT3, SMU1,
COPA, BUB3, RPL4, YRDC, EIF2S1, CPSF1, PSMD14, AIRIM, THAP1, SRBD1, PAFAH1B1, TIMM10, POLR1C, RPL23, KIF18A, RUVBL1, POLE2, SF1, CENPN, SNRPD1, FARSB, CDC45, LSM2, POLR3A, DYNLRB1,
DAD1, LRR1, RPL12, MAK16, PSMB5, PSMD6, TUBB, NFS1, RNGTT, PRPF8, ATP6V0C, PSMA2, PRPF19, RPL10A, PSMA1, RFC3, CDCA8, WDR43, ATP6V1B2, TARS1, EIF3A, RPP21, DTL, CDK7, RPS29,
RPL37, RPS20, PSMB3, FAU, ANAPC11, PLK1, LYRM4, SRSF2, POLR2E, DTYMK, YARS1, CIAO3, SUPT6H, PSMD13, SNAPC1, CNOT3, NCBP2, HAUS1, SF3B5, DYNC1I2, BUD31, LONP1, NUDT21, COPB1, NEDD8,
SNRPA1, GUK1, DDX49, SF3B4, CDC27, MCM7, SNRPF, NUP93, MASTL, SRSF7, RPS6, COPG1, RPL9, ARL2, RPL7, ATP6V1F, ESPL1, XPO1, DDB1, RPS9, ATP6V1A, SNW1, CTCF, ETF1, POLR2I,
CPSF4, CKAP5, NEDD1, CCT4, SBDS, CDC23, PABPN1, INTS11, SOD1, AARS1, NSF, VPS25, TOP2A, SPC24, SSRP1, OSGEP, RPS11, PCNA, TRAPPC3, PRELID1, RPL18, PRPF31, GTPBP4, COPS5, PHF5A,
CHAF1B, XRCC6, ERH, ALG11, HNRNPK, MTBP, SSU72, HAUS4, SF3B3, PDRG1, NIP7, RPL14, XAB2, POLR2B, WARS1, KARS1, SRRM1, CDC20, CDC5L, EIF3G, DPAGT1, GPN1, UTP15, WDR74, ARIH1,
RAD21, RPS19, SRSF11, HNRNPC, NARS1, UTP4, ANAPC4, THOC7, MED30, INTS9, SF3B2, CDC16, POLR1A, RPL27, PPWD1, DNAJC9, NUP43, RPL8, TCP1, FCF1, MDN1, TINF2, NCBP1, RABGGTA, CENPW,
SRSF3, GPN2, POLR2J, CRCP, MMS22L, CENPK, NOP58, TXNL4A, DUT, EIF5, HAUS5, RNPC3, TUT1, TAF6, DNAJC17, TNFSF10, HYOU1, SDE2, PSMA5, SF3B1, POLR3H, TIMELESS, PDCD2, TRMT112, RPLP2,
PCF11, LTO1, EIF2B2, POLR2A, SNAPC5, FOXD4, TUBGCP2, RPS25, PSMA7, COPS6, RBM14, PSMC6, PRPF6, MCM2, GINS1, CHEK1, MTREX, CIAO1, PSMB4, QARS1, PRPF38A, RPAP1, RPL3, U2AF1, ANKLE2,
WDHD1, ARCN1, DYNC1H1, SMC4, MCM5, ORC6, SMC3, CWC22, PSMD4, UBTF, PPA1, POLR1B, DDX10, RPL32, FERMT2, RPL19, EIF3CL, EXOSC4, CHMP6, RPS24, COPB2, BCL2L1, POLR3K, RSL1D1, ALG2,
RPS13, NACA, CPSF3, ELP6, MCM4, TXN, NUP85, WDR12, FMC1-LUC7L2, PELP1, WDR18, YJU2, PAXBP1, NOL10, SNU13, WDR75, DHDDS, EIF4A3, NRDE2, NIFK, SMC2, PKMYT1, BUD23, TRAPPC11, TOPBP1,
PSMA4, YKT6, DCTN5, U2AF2, POLR2D, HDAC3, EEF1A1, CARS1, TTC27, CDK9, SYS1, EIF4A1, PRMT1, NDOR1, GSPT1, RPS15A, RBM22, RABGGTB, NCAPG, DDX56, SNRPB, NOC3L, WNK1, TRAPPC4, ZPR1,
ACTL6A, GTF2B, PPP2R1A, GGPS1, SUPT5H, DPH3, MIS18A, SEPHS2, SBNO1, NELFB, SON, LUC7L3, COPZ1, POLD3, CDT1, EXOSC2, SF3A2, ATP1A1, PCBP2, DHX8, RFC2, SMG1, RUVBL2, SENP6, XRN2,
NUF2, NOP10, NUS1, TANGO6, MTOR, RAE1, PRIM1, CFLAR, SNAPC2, INTS3, BRF2, PPP1R8, CHMP2A, PCBP1, DDX42, NAA50, CLTC, SRP14, FNTB, MDM2, RAD9A, POLR3B, ISCU, SEC13, SFPQ,
SNRPE, RPL11, CSTF3, INTS5, MIS18BP1, CPSF2, TBC1D3H, HEATR1, RRS1, RPL7A, BRIX1, SNRPG, EPRS1, RPA2, MED6, BOP1, WDR5, EIF3E, RAD17, TBCB, RPN1, RRM1, RPL18A, URB1, RPS17,
EXOSC8, SYF2, CCND1, PMPCA, RPL5, COPE, HNRNPH1, RPA1, COPS8, SACM1L, TUBGCP5, CTU2, RBM8A, UBA2, CDAN1, SNAPC3, TBCC, RPS16, IMP4, UBE2M, GTF2A2, CSE1L, RPL27A, HARS1, NUCLEOLIN,
ARMC7, SRP54, UFD1, MED8, INCENP, CENPT, POLE, RNPS1, TRAPPC8, SNRNP27, AURKB, HNRNPU, BIRC5, SF3A3, PSMD1, ANAPC2, NOL9, PWP2, CAPZB, PFDN2, CLNS1A, RPS8, VARS1, H3C15, TRNT1,
COPS4, GFER, RPP14, RPS3, NOP56, CFAP298, RPAIN, CENATAC, EIF2B3, ESS2, RSL24D1, GTF2A1, RPS27A, SNRPD3, RPL23A, SRSF1, SPOUT1, LSM8, ATP6V1G1, HAPSTR1, TRAPPC1, TSEN54, BUB1B, SLU7, MED11,
RACK1, CHERP, PSMC3, PTPN23, COG3, POLR2C, ACIN1, EIF1AD, ACTR8, USP5, CHMP5, EFL1, SNRNP35, PPP1R12A, NDC80, ILF2, SAP30BP, CSTF1, HSPA9, RRP12, PRC1, PDCD11, PSMC5, SCFD1, UNC50,
DHX37, TNPO3, PI4KA, RPL37A, PSMB2, GRB2, RBM25, WDR55, HAUS3, RPL13, BRF1, IARS1, CLP1, NUP133, RCC1, SNRNP25, PSMD3, TUBG1, CCT2, GAPDH, CHD4, HMGCS1, SNRPD2, NUP205, PMF1,
ZMAT2, PSMG4, ATR, DDX55, ZNHIT2, NOP2, ITGAV, RPL17, POLE3, NCAPD3, ALDOA, RPS28, ALG1, ZC3H18, EIF2B4, RBBP4, TONSL, SUPT16H, TAF5, CIAPIN1, MFAP1, TSR1, RPF2, ANKRD20A2P, DDX24,
ATP6V0B, DCTN2, MYC, RPP40, PAK1IP1, FBL, SEH1L, CEBPZ, UQCRH, TRRAP, RTRAF, PSMB6, CNIH4, COPS3, TAF8, TPX2, USP36, METTL16, NMD3, NOTCH2NLA, EIF3I, RBBP6, TAF1C, BMS1, RBM39,
TAF2, CIAO2B, DCTN6, PHB2, POP5, IPO7, RPL24, MMS19, CHTF8, AHCTF1, ABCE1, AQP7, OIP5, UBL5, NAT10, LETM1, SHQ1, TERF1, KAT8, HSPD1, ELP3, AQR, BANP, RBBP5, CDK11A,
EXOSC10, EIF3B, INTS6, BUB1, PRPF38B, ZNF830, ANAPC1, EWSR1, XRCC3, SNRNP70, PFDN6, POLR2G, EFTUD2, RRN3, ELOB, TERF2, TFRC, FDPS, GET1, DHX15, DCLRE1B, PMPCB, SAE1, CDC37, PSMD2,
FBXO5, RPL38, MARS1, POLD1, POLR2F, EBNA1BP2, ZNG1B, CEP43, POLR1E, ADRM1, ELP1, KIF23, POTEG, AFG2B, PPP1R2, TMA16, ACTR10, RPS3A, NCAPH, NOP16, PPAN, RPS15, RPP30, CINP, GINS4,
ATP6V1E1, NCOA4, SGF29, INTS1, PNN, FAF2, HYPK, SART1, GPN3, STAMBP, TARDBP, RAD51D, EIF6, CCNA2, SPC25, CACTIN, RPLP1, GNL2, MRTO4, AURKA, VPS28, VPS18, CRNKL1, UPF2, ACTR2,
NOC4L, RBM48, GINS3, WBP11, TOMM22, MNAT1, PSMD11, PRPF3, NDC1, NUBP2, WDR7, TMED7, METTL3, NVL, EEF2KMT, HSPE1, CSNK2B, TRAIP, NAPA, USP37, TMED2, DMAP1, RACGAP1, PTK2, CHMP3,
MIS12, GEMIN6, ZBTB35, POLR3F, RNMT, POLR1H, PPP4C, CDC6, FARSA, FADD, HINFP, CDC42, CDC40, LSM7, PPP2CA, IK, BARD1, TUBGCP4, NOL6, WDR77, SNIP1, MED17, KRR1, STRAP, SLC39A7,
RFT1, DHX33, TICRR, DDX47, RBMXL1, RPL31, PDAP1, ATF4, TOP3A, SPTSSA, PSMB7, NUDC, KIN, TRIAP1, ACTR1A, GRPEL1, CTNNBL1, CHTF18, PPP1R7, DARS1, PREB, PRPF4, PRPF40A, ISY1, LSM6,
GEMIN5, SEC61A1, DDX41, COPS2, SPCS3, UTP3, SOD2, JAZF1, TAF7, KTI12, CMPK1, SETD1A, TLN1, ILF3, RPA3, ATP6V1D, INTS4, CHAF1A, DDOST, SNUPN, USP10, RRP1, RPL35, PAM16, STX5,
TBL3, ZNF559, TIMM9, GET3, PHB1, HJURP, USP8, CHMP4B, VPS41, DDX54, NLE1, MAT2A, EMC3, MPHOSPH10, SAP18, MCM6, AP2M1, ANAPC5, FANCM, NOB1, UBA3, EIF3D, INTS7, RHOQ, WDR48,
MVK, GTF2E1, SPDL1, RTCB, TTF2, PPP1R11, TPR, PSMC1, TSG101, SGO1, GPS1, NUBP1, TTC4, RFC5, TTI1, TSPYL5, PPRC1, PSMG3, THOC5, TKT, POLA2, GMPPB, MOCS3, GOSR2, CUL1,
ATRIP, BYSL, TOMM40, VMP1, GET4, EXOSC6, YY1, SNRPC, BANF1, UBE2L3, POLR3E, NPLOC4, MAD2L2, ATP6V1C1, CDC73, EXOSC7, NRBP1, PAF1, RBM17, PLK4, RGPD6, MCM3, SMNDC1, ZBTB11, VIRMA,
PLA2G10, SYMPK, IPO11, PIK3C3, VPS33A, ELP2, DDX18, NAE1, ST20-MTHFS, NOLC1, MAU2, TIPIN, PYROXD1, BRAT1, ZNF207, GBF1, GNL3, DSCC1, PDE4DIP, PGD, XPO5, HSPA5, YJU2B, UBE2I, CWF19L2,
PRELID3B, NUTF2, EIF3M, ACTR6, ECT2, RPLP0, CHCHD4, SKP2, TUBGCP3, RPE, CUL2, URM1, EIF1, MCMBP, HNRNPL, RMP64, OTOP1, OR4F4, TOP1, PPP1R10, KDM2A, RBM28, ALG14, YPEL5, ELP5,
UTP20, LSM3, IMP3, NCAPG2, ZMAT5, MCM3AP, INS, PLRG1, PABPC1, PRMT5, HMGN2, RPL36, ATP2A2, TMEM258, STX18, SRP72, WDR73, TADA1, CCT8, CDC7, POP1, ZC3H8, EXOSC5, RAD51, PSMD12,
VMA22, RARS1, CCT5, ANAPC15, UPF1, RPL15, MRGBP, NUP160, NCAPH2, HSD17B12, POLR3D, GTF2H1, YEATS4, PSMC2, SASS6, DNM2, CCDC86, NELFA, POLR2K, DDX11, NAA15, LARS1, SRFBP1, GRWD1, NOL12,
MED22, TGS1, AFG2A, MED18, CCNK, EPAS1, RPS18, CHORDC1, ASNS, WHAMM, INTS14, TBCD, NCKAP1, CENPA, RPL34, DNAJC8, CDCA5, SMG6, RAD51C, OR4N2, SEC61G, SRP68, RPL36AL, ELMO2, SNF8,
SCAP, TEDC1, CENPE, KIF2C, KRTAP4-2, FZR1, EMC7, DDX51, TTC1, SART3, CCDC174, ECD, NAA25, SUGP1, GTF3C6, VMA12, TRAPPC5, 729574, CCT6A, EIF4E, SPRTN, PPP2R3C, CENPH, CNOT2, HSCB,
ANAPC13, EIF2B1, MED28, THOC6, RMI1, NHLRC2, PAGR1, PELO, TPI1, RBBP8, XRCC5, EP400, IPO9, UBR5, METTL14, ACD, IPO13, ABCF1, HAUS6, EMC1, SNRNP40, PPIL1, SDC1, INTS8, FAM86B1,
ATP6V1H, FEN1, KRABD5, AP2S1, XRCC2, SRSF10, CTDP1, COG7, THOC3, WDR3, CDIPT, VPS51, POLR2H, H2BC11, KRI1, PAX8, RPL30, RPL22L1, LTV1, RPS23, CEP131, BORA, SMN2, FXN, TICAM2,
POP7, CMTR1, RBM19, TNNT2, KANSL3, BDP1, EIF2B5, NGDN, PDCD6, RPP25L, DDX21, PHF12, URI1, RUMY2, ZSCAN20, SMG5, PFN1, PTPA, NOP14, DDX20, RPS12, BRCA1, NIPBL, PTBP1, MINDY2,
TSEN2, SDHD, LSM4, NXF1, TUBA1C, CCNH, GTF2H4, LINC03124, HEMK2, CNOT1, FIP1L1, LIN52, DDX59, CYS1, BRD2, C9orf78, TFIP11, GARS1, EIF4B, POC1A, YBX1, COG1, RPF1, BTF3L4, GTF2E2,
PPIL2, MED4, RTF1, ALYREF, SNAP23, ERCC2, H2BC13, U2SURP, HIRA, RFC4, RPS14, NUP98, LRRC37A3, VRK1, NUP153, MEPCE, POLE4, MLST8, PPP4R2, GNB1L, EEF1G, GTF3C5, SLC25A28, AHCY, LENG8,
NAPG, RIF1, NDUFAB1, MED26, NFYC, LCE1C, HGS, SEM1, EXOSC9, LSM5, TUBB8, BRD4, TPT1, GMPS, SRRM2, WDR70, RIOK1, DHX38, POGZ, POLR3C, ZNF687, GTF3C1, PPIL4, ZNF492, PES1,
ATXN7L3, ORC5, COG2, UBE2H, EIF4G2, TSEN34, RBM42, OR5K2, KDM8, IFITM3, SEPSECS, URB2, ALG1L1P, CENPC, SERBP1, NHP2, E4F1, TAF1D, DDX19A, NRF1, GTF3C3, SEC63, PPIE, GOLGA8K, NSA2,
EIF3J, CPSF6, EEFSEC, RIC1, NOC2L, SKIC8, TIPRL, PFDN1, ADAR, GPHRA, FAM133B, AAMP, ARGLU1, SPCS2, SKP1, PCID2, CCDC12, BCLAF1, FANCF, C19orf53, TUBA3D, CTR9, PSTK, PYM1, COG4,
EXOSC3, RANGAP1, ZYG11B, SLC31A1, PRRC2A, GLE1, EIF5B, SEC16A, PHAX, TUBGCP6, ZBTB17, PNO1, MYBBP1A, IARS2, FOXL2, TSC22D2, SRCAP, AKIRIN2, DSN1, EIF3H, FAM25G, NOP9, WDR33, GJA3, RBAK-RBAKDN,
ERVW-1, NPIPA1, ICE1, IYD, KAT5, YARS2, PAPOLA, DDX46, SIN3A, RELA, RAD51B, SETD2, RPSA, TMED10, TAF1B, CCNL1, ARFRP1, NPAT, RTF2, USPL1, DPH1, RPAP2, USP7, GGTLC2, UTP18,
SUPT4H1, TIAL1, RAC1, PPY, TTI2, INTS15, ZNF253, RRP15, UBA5, AGAP6, NFYB, NUDT4, AHCYL1, MAD2L1, SSBP3, RCL1, NUP107, THOC1, INTS10, RNF40, UTP25, ACSL3, PWP1, SDAD1, FRG2C,
PPP1CA, SYT15, MPHOSPH6, POLR1F, RPS2, TIMM44, ARHGAP11B, SSR3, KIFC2, RPL6, HSPE1-MOB4, KLF7, ORC1, KMT2D, INO80, MED20, RRP7A, NUP214, SF3B6, PCYT1A, EIF4G1, NBPF3, CIRSR, GTF3A, TIMM29,
FNBP4, ATG9A, NUP35, AAAS, AK6, TTK, RAB7A, RIOK2, TOX4, GPR61, RTEL1, NBAS, DICER1, TEDC2, OSTC, FDXR, VPS13D, H2BC14, RPS7, NUP88, SURF6, CENPP, TBC1D3B, TRMT5, GEMIN4,
MTRNR2L8, TAF10, VPS72, ATL2, HSPA14, PPIA, TBCA, OR4K1, PPP6C, VPS29, MST1, CHMP7, PNKP, PPP1R15B, TELO2, DDX27, ARMC5, DNAJA3, SLC7A8, NOL8, TXNL4B, KLHL40, CCNB1, DLGAP5, LEO1,
NELFCD, ABHD11, SIGLEC14, UBA52, FANCG, WDR24, MED7, MRPS21, IFITM2, DHX16, SEC61B, DIS3, MVD, UBR4, METAP2, PSMC4, VPS39, UFM1, H2BC6, SPDYE1, ZFP69B, TACC3, GEMIN7, TOMM20, GALP,
FAHD2A, SRPRA, HERC2, RINT1, PAXIP1, FMO1, VPS35, FOSL2, TAF6L, MKRN2OS, PSMD8, LSG1, CIAO2A, ADAT2, ZNF862, SAP130, FAAP20, SLC35B1, OR4N4, ARRB1, FBLIM1, HSF1, KLC2, FAM32A, INTS2,
FTSJ3, NAA35, UBAP1, FKBP3, GCN1, USP1, GOLGA6L1, PSME1, STON1-GTF2A1L, ACTB, KMT2A, EMC4, ZNHIT3, TIMCC, UBC, BCAR1, DLG1, PSMB1, ELL, SNRPA, SETD5, GPRIN2, WDR25, CDK6, EXOC3,
FNTA, FANCD2, TDP2, RPL7L1, TRIP6, GTF2H2C, DHPS, MRGPRG, OR7D4, CFDP1, GNPNAT1, LMNA, POTEI, ERCC3, SURF4, NAA20, RAP1A, POU5F1B, SLC4A5, GABPB1, YEATS2, SNAPC4, ZNHIT6, KLHL11, H2BC4,
DDX23, LAMTOR3, ILK, SLC9B1, NAF1, FOXD4L6, MED10, GATAD2A, NKAPD1, ARNT, TOE1, COX17, PIGH, NUDCD3, SPRR2G, STARD7, CXXC1, BICDL2, ZNF236, ING3, LAMTOR4, MFN2, TMSB10, TRIP12, SSB,
PKM, RPS5, CENPL, CHCHD1, DPH6, IMPDH2, RPTOR, FIG4, ARPC4, ELAC2, POLD2, GTF3C2, PPARGC1B, LAMTOR2, NBPF11, PGS1, CHCHD5, UBE2C, TSLIG3B, CCS, PSD4, SDHAF2, BNIP1, CCDC74B, ZNF24,
BRD8, TADA3, TUSC3, RNASEH2C, RAC3, DNAJC11, TEX10, COASY, SUPV3L1, KANSL1, GPAT2, DNAJB12, UTP23, SMC5, KRT10, H2AC4, MAPKAP1, PA2G4, PEF1, EXOSC1, OR8A1, DIMT1, ZFR, CRIPTO, CDK2AP2,
SEPHS1, RICTOR, WAC, CNNM3, FANCL, SRRT, SRP9, GFPT1, ANAPC10, INO80B, OLFML3, TEKT2, POLQ, NOS1AP, MEN1, RFK, ACHE, MEX3A, PDCL, QRICH1, TBP, C19orf25, ARGFX, IFT70A, NPM1,
ZNF442, RILPL2, MAX, MRPL33, FAAP24, TEN1, KIF15, LENG1, TMEM41B, RPRD1B, DNAJA1, HUS1, PPM1D, JMJD6, CDV3, HAMP, SUMO2, DNAJB6, GLRX3, ZNF254, GPX4, YWHAE, CXCL14, WDR46, ZNG1C,
NOL11, USP17L5, ZNF468, RPL28, C3orf38, OST4, NUP155, ACTR1B, ETFB, NKX2-5, ZRANB2, H2AC20, NFRKB, HNRNPM, EIF3F, CHMP1A, PTPRU, C1QTNF4, PRPF39, GOLGA8R, UTP6, AGAP5, EXOC1, KLF6, SET,
CRIPT, MCM10, DHX9, GTF3C4, SKA3, EEF1B2, ATP5MF, ZFP36L1, CRKL, TPM3, USP39, ZNF638, ANKRD36, ARHGEF7, RAB4A, RIPK1, RPL26L1, DNAAF10, SRP19, WDR26, KRTAP5-7, EMC2, VKORC1L1, ZNF676, NBEAL1,
NDUFS5, NSL1, SGCE, FANCA, HLA-C, TCOF1, CEP192, H2AC13, HAO2, ZNG1E, LCMT1, SPG21, H2AX, OR4S1, KPNA2, SAR1A, NSMCE3, ATP1B3, CRYBB3, MED21, ARID3A, PCNP, LIMS1, SMPD4, LPA,
FH, RAD1, TMED8, GABPB2, ADSL, DDN, HAAO, TUBA1B, IMPDH1
